Organism: Homo sapiens
Source: Harmonizome dataset LINCS L1000 CMAP Signatures of Differentially Expressed Genes for Small Molecules
Set type: small molecule perturbation
Association: gene-small molecule associations by differential expression of gene following small molecule perturbation
Measurement: gene expression by L1000 assay

Increased expression (38):
FRZB, S100A8, JCHAIN, BGN, C7, PTPRK, PEG3, COL3A1, DKK3, CEACAM7, MFAP4, SPARCL1, CAST, CD93, SCGB2A1, AURKB, PECAM1, GBP1, CPE, 1060P11.3, TCTN1, ADGRL4, INHBB, CLCA4, FABP5,
CP, ADGRF5, ACTG2, GAL, IGHM, CYP4B1, IGL, RGS5, TCF4, GJA1, CORO1A, HLA-DQB1, BEX4

Decreased expression (14):
AKR1C3, ATP6V0E2, BST2, CCDC92, CEMIP, G3BP1, MEGF9, NQO1, PPM1H, RFNG, SLC1A1, SMAD6, ZBTB18, ZMAT3

Set: BRD-A06641369_(3-isopropoxyphenyl){1-[(1-isopropyl-1H-pyrazol-4-yl)methyl]piperidin-3-yl}methanone_VCAP_6.0_h_10.0_um
